Set: CPC014 A549 24H-BRD-U86922168-10.0
Species: Homo sapiens
Database: Enrichr library LINCS L1000 Chem Pert
Set type: genes differentially expressed after treatment with a drug or compound
Resource: https://clue.io/

Up-regulated or higher (82):
- CLIP3 (CAP-Gly domain containing linker protein 3)
- CEP72 (centrosomal protein 72)
- PRPF18 (pre-mRNA processing factor 18)
- UBQLN2 (ubiquilin 2)
- CHRNA4 (cholinergic receptor nicotinic alpha 4 subunit)
- CHRNG (cholinergic receptor nicotinic gamma subunit)
- PWP1 (PWP1 homolog, endonuclein)
- ADH1A (alcohol dehydrogenase 1A (class I), alpha polypeptide)
- PPP2R5D (protein phosphatase 2 regulatory subunit B'delta)
- ASAP2 (ArfGAP with SH3 domain, ankyrin repeat and PH domain 2)
- NR1H2 (nuclear receptor subfamily 1 group H member 2)
- CRBN (cereblon)
- CNMD (chondromodulin)
- IKBKE (inhibitor of nuclear factor kappa B kinase subunit epsilon)
- AQP1 (aquaporin 1 (Colton blood group))
- PPIL2 (peptidylprolyl isomerase like 2)
- SPEN (spen family transcriptional repressor)
- CLN8 (CLN8 transmembrane ER and ERGIC protein)
- CTRL (chymotrypsin like)
- HLF (HLF transcription factor, PAR bZIP family member)
- AKR1B1 (aldo-keto reductase family 1 member B)
- REG1CP (regenerating family member 1 gamma, pseudogene)
- ARHGAP28 (Rho GTPase activating protein 28)
- CEP131 (centrosomal protein 131)
- CEP83 (centrosomal protein 83)
- DDIT4 (DNA damage inducible transcript 4)
- ASMTL (acetylserotonin O-methyltransferase like)
- HDAC6 (histone deacetylase 6)
- ASMT (acetylserotonin O-methyltransferase)
- HCN2 (hyperpolarization activated cyclic nucleotide gated potassium and sodium channel 2)
- CYP4A11 (cytochrome P450 family 4 subfamily A member 11)
- C11orf71 (chromosome 11 open reading frame 71)
- JPT2 (Jupiter microtubule associated homolog 2)
- SCAND1 (SCAN domain containing 1)
- CDV3 (CDV3 homolog)
- CCDC85B (coiled-coil domain containing 85B)
- TALDO1 (transaldolase 1)
- ITFG2 (integrin alpha FG-GAP repeat containing 2)
- KAT6A (lysine acetyltransferase 6A)
- ARHGEF3 (Rho guanine nucleotide exchange factor 3)
- PIGV (phosphatidylinositol glycan anchor biosynthesis class V)
- IKBKB (inhibitor of nuclear factor kappa B kinase subunit beta)
- ART3 (ADP-ribosyltransferase 3 (inactive))
- CASP6 (caspase 6)
- CYP3A7 (cytochrome P450 family 3 subfamily A member 7)
- PAX8 (paired box 8)
- DKK3 (dickkopf Wnt signaling pathway inhibitor 3)
- HCG4B (HLA complex group 4B)
- CCDC59 (coiled-coil domain containing 59)
- SLC5A6 (solute carrier family 5 member 6)
- CETN2 (centrin 2)
- CENPF (centromere protein F)
- B3GALT2 (beta-1,3-galactosyltransferase 2)
- RBM6 (RNA binding motif protein 6)
- SMNDC1 (survival motor neuron domain containing 1)
- ATXN2L (ataxin 2 like)
- TCERG1 (transcription elongation regulator 1)
- UBE3C (ubiquitin protein ligase E3C)
- PRCP (prolylcarboxypeptidase)
- CCDC6 (coiled-coil domain containing 6)
- ERAP1 (endoplasmic reticulum aminopeptidase 1)
- ALG12 (ALG12 alpha-1,6-mannosyltransferase)
- FGF5 (fibroblast growth factor 5)
- ATP2B1 (ATPase plasma membrane Ca2+ transporting 1)
- MPC2 (mitochondrial pyruvate carrier 2)
- SH3BP5 (SH3 domain binding protein 5)
- CREB1 (cAMP responsive element binding protein 1)
- EDEM3 (ER degradation enhancing alpha-mannosidase like protein 3)
- ANKRA2 (ankyrin repeat family A member 2)
- TANC2 (tetratricopeptide repeat, ankyrin repeat and coiled-coil containing 2)
- APOE (apolipoprotein E)
- PPP1R17 (protein phosphatase 1 regulatory subunit 17)
- HEMK1 (HemK methyltransferase 1, mitochondrial release factors N(5)-glutamine)
- KCTD5 (potassium channel tetramerization domain containing 5)
- P4HA2 (prolyl 4-hydroxylase subunit alpha 2)
- KIF2C (kinesin family member 2C)
- ICAM3 (intercellular adhesion molecule 3)
- HNRNPAB (heterogeneous nuclear ribonucleoprotein A/B)
- EIF4E2 (eukaryotic translation initiation factor 4E family member 2)
- PLEKHH3 (pleckstrin homology, MyTH4 and FERM domain containing H3)
- AURKA (aurora kinase A)
- RAE1 (ribonucleic acid export 1)

Down-regulated or lower (113):
CEP135, ERGIC3, CPNE3, COPS8, B3GALT1, EML3, ST6GALNAC2, CRB1, HDC, BMAL1, EPS8L2, ITSN1, RENBP, CD7, FRMD8, ALPG, CDC42, CHL1, TEDC2, GABRP, IL27RA, AKT1, DUSP7, C19orf53, CD93,
ABHD2, AKAP13, CENPC, OXCT1, SMYD3, RAB27A, NOC2L, AKTIP, NIBAN1, AIF1, IFI44L, CD68, HESX1, CENPN, CCR1, BBIP1, RRP8, SNTB2, GHRHR, KIF18B, DDX19A, PTPRC, KNOP1, ACKR4, DNASE2,
TMEM258, HFE, IGHM, CNOT3, DNAH3, USP14, TXLNA, GPRASP3, ZKSCAN4, ADH5, NEU2, AMZ2, CMPK1, KLHL22, GFI1B, ADGRB2, TRIM2, ATP6V1D, BTF3P11, NRG1, CPNE6, CD81, CORO1A, COPB2, IDH3G,
ANKRD12, RPAP1, CHN1, CAPN3, ZNF586, POLD4, PSMC6, IL1R1, GABBR1, ITGA2, AMT, KIFBP, SNCA, ARID1A, HSPH1, PPP1R13B, PMAIP1, FLAD1, SEC61A2, LBR, DHRS2, DPY19L2P2, BCLAF1, EID1, CLN3,
MELK, RRN3, ITGB4, TGFBR2, CYLD, ASRGL1, FN1, DNPH1, EP300, METTL4, CASKIN2, GOSR1, CCNC
